Gene list: CPC013 HCC515 6H-BRD-K97764662-10.0
Species: Homo sapiens
Database: Enrichr library LINCS L1000 Chem Pert
Set type: genes differentially expressed after treatment with a drug or compound
Resource: https://clue.io/

Up-regulated or higher (21):
- ANXA2P1 (annexin A2 pseudogene 1)
- APEH (acylaminoacyl-peptide hydrolase)
- ATP6V0C (ATPase H+ transporting V0 subunit c)
- ATP6V0E1 (ATPase H+ transporting V0 subunit e1)
- C5 (complement C5)
- CALM1 (calmodulin 1)
- CCND2 (cyclin D2)
- CHRDL1 (chordin like 1)
- CNTN2 (contactin 2)
- DHRS12 (dehydrogenase/reductase 12)
- ERLIN1 (ER lipid raft associated 1)
- FAM234B (family with sequence similarity 234 member B)
- GATA3 (GATA binding protein 3)
- GREM2 (gremlin 2, DAN family BMP antagonist)
- GRID2 (glutamate ionotropic receptor delta type subunit 2)
- NUSAP1 (nucleolar and spindle associated protein 1)
- PKP3 (plakophilin 3)
- PLXND1 (plexin D1)
- PTK2B (protein tyrosine kinase 2 beta)
- RBM15B (RNA binding motif protein 15B)
- TRIM13 (tripartite motif containing 13)

Down-regulated or lower (16):
- ARL2BP (ARF like GTPase 2 binding protein)
- ATF1 (activating transcription factor 1)
- CASP1 (caspase 1)
- CLINT1 (clathrin interactor 1)
- CNOT4 (CCR4-NOT transcription complex subunit 4)
- COL11A2 (collagen type XI alpha 2 chain)
- CPNE6 (copine 6)
- CXCR5 (C-X-C motif chemokine receptor 5)
- ELOVL6 (ELOVL fatty acid elongase 6)
- FAM149B1 (family with sequence similarity 149 member B1)
- KCNA6 (potassium voltage-gated channel subfamily A member 6)
- NPR2 (natriuretic peptide receptor 2)
- RGS10 (regulator of G protein signaling 10)
- SKIC2 (SKI2 subunit of superkiller complex)
- TCFL5 (transcription factor like 5)
- TUBB6 (tubulin beta 6 class V)
